# CPC001 PC3 24H-jak3 inhibitor vi-10.0

Organism: Homo sapiens
Source: Enrichr library LINCS L1000 Chem Pert
Set type: genes differentially expressed after treatment with a drug or compound
Resource: https://clue.io/

Up-regulated or higher (83):
CRY2, HSPH1, CFH, FLJ42627, ARMC6, PKLR, SHC1, REEP4, SYNRG, NUP42, IFT20, CLDND1, MAIP1, DCAF11, RPA1, HTR3A, SLC25A46, NRF1, APOE, DNAJC6, IFT122, PTGDR, ASRGL1, CDC40, MALT1,
P2RY2, CNOT1, ACTB, NFATC3, IDH3B, TAF1D, MARS1, IGHM, PTPRC, ITCH, ATF4, CHMP3, SOX11, CACNG4, DIMT1, HLF, NPBWR2, PRKG1, DDX28, NPEPL1, CCDC25, SNCA, DPT, CORT, CNPPD1,
DNAH9, CDC14A, CRTC3, CLEC11A, HEXB, FRZB, CACNG5, GNAQ, CLEC10A, NRP1, HOMER2, ADH5, CLCA2, RREB1, CDK16, NOP14-AS1, GOLGA1, PTPN12, BMP3, CCL4, WSB2, JUN, HTR2C, STIMATE, FUT1,
BIRC5, CANX, HLTF, RBCK1, PMP22, RADX, ZER1, WNT7A

Down-regulated or lower (117):
- CD164 (CD164 molecule)
- FGFR2 (fibroblast growth factor receptor 2)
- ABRAXAS2 (abraxas 2, BRISC complex subunit)
- HFE (homeostatic iron regulator)
- GRK3 (G protein-coupled receptor kinase 3)
- MTERF3 (mitochondrial transcription termination factor 3)
- CFLAR (CASP8 and FADD like apoptosis regulator)
- IGFBP6 (insulin like growth factor binding protein 6)
- DAXX (death domain associated protein)
- EIF4G1 (eukaryotic translation initiation factor 4 gamma 1)
- EFNA4 (ephrin A4)
- ANXA5 (annexin A5)
- PCM1 (pericentriolar material 1)
- ABCC8 (ATP binding cassette subfamily C member 8)
- ITFG2 (integrin alpha FG-GAP repeat containing 2)
- CAPNS1 (calpain small subunit 1)
- BID (BH3 interacting domain death agonist)
- ZC2HC1C (zinc finger C2HC-type containing 1C)
- CD7 (CD7 molecule)
- CTAG2 (cancer/testis antigen 2)
- MYL9 (myosin light chain 9)
- DLEC1 (DLEC1 cilia and flagella associated protein)
- CHKA (choline kinase alpha)
- CD63 (CD63 molecule)
- ARMH3 (armadillo like helical domain containing 3)
- BET1 (Bet1 golgi vesicular membrane trafficking protein)
- COA1 (cytochrome c oxidase assembly factor 1)
- HDAC3 (histone deacetylase 3)
- CD47 (CD47 molecule)
- ALG12 (ALG12 alpha-1,6-mannosyltransferase)
- GPRASP3 (G protein-coupled receptor associated sorting protein family member 3)
- FAM120A (family with sequence similarity 120 member A)
- CDC42 (cell division cycle 42)
- AKR1C1 (aldo-keto reductase family 1 member C1)
- CLEC1B (C-type lectin domain family 1 member B)
- RPN1 (ribophorin I)
- CHIC2 (cysteine rich hydrophobic domain 2)
- ILK (integrin linked kinase)
- GNAS (GNAS complex locus)
- CGGBP1 (CGG triplet repeat binding protein 1)
- CD84 (CD84 molecule)
- PGRMC1 (progesterone receptor membrane component 1)
- BTN3A1 (butyrophilin subfamily 3 member A1)
- HOXA5 (homeobox A5)
- VPS28 (VPS28 subunit of ESCRT-I)
- ANXA2P2 (annexin A2 pseudogene 2)
- GOLGB1 (golgin B1)
- FAM149B1 (family with sequence similarity 149 member B1)
- FERMT2 (FERM domain containing kindlin 2)
- BIRC3 (baculoviral IAP repeat containing 3)
- RPS6KA1 (ribosomal protein S6 kinase A1)
- ADI1 (acireductone dioxygenase 1)
- CDKL3 (cyclin dependent kinase like 3)
- LAX1 (lymphocyte transmembrane adaptor 1)
- TFDP1 (transcription factor Dp-1)
- FBXO11 (F-box protein 11)
- GAPVD1 (GTPase activating protein and VPS9 domains 1)
- APIP (APAF1 interacting protein)
- CASP10 (caspase 10)
- KIAA0753 (KIAA0753)
- C2CD2 (C2 calcium dependent domain containing 2)
- CD86 (CD86 molecule)
- INTS3 (integrator complex subunit 3)
- COPS7B (COP9 signalosome subunit 7B)
- PRUNE1 (prune exopolyphosphatase 1)
- CALM3 (calmodulin 3)
- ADCK2 (aarF domain containing kinase 2)
- DDX31 (DEAD-box helicase 31)
- SNTB2 (syntrophin beta 2)
- ABI2 (abl interactor 2)
- ARHGAP25 (Rho GTPase activating protein 25)
- DEGS1 (delta 4-desaturase, sphingolipid 1)
- OXCT1 (3-oxoacid CoA-transferase 1)
- CIC (capicua transcriptional repressor)
- CDH18 (cadherin 18)
- DDX19A (DEAD-box helicase 19A)
- ACTB (actin beta)
- FBLN1 (fibulin 1)
- ALDOA (aldolase, fructose-bisphosphate A)
- ASB1 (ankyrin repeat and SOCS box containing 1)
- XK (X-linked Kx blood group antigen, Kell and VPS13A binding protein)
- ELL (elongation factor for RNA polymerase II)
- ACSBG1 (acyl-CoA synthetase bubblegum family member 1)
- LSR (lipolysis stimulated lipoprotein receptor)
- FOXG1 (forkhead box G1)
- GFI1B (growth factor independent 1B transcriptional repressor)
- ANK2 (ankyrin 2)
- GTF2A1 (general transcription factor IIA subunit 1)
- BLCAP (BLCAP apoptosis inducing factor)
- ITGB5 (integrin subunit beta 5)
- PODNL1 (podocan like 1)
- H2AZ2 (H2A.Z variant histone 2)
- HAO1 (hydroxyacid oxidase 1)
- ERAP1 (endoplasmic reticulum aminopeptidase 1)
- EGR4 (early growth response 4)
- HAMP (hepcidin antimicrobial peptide)
- ELF4 (E74 like ETS transcription factor 4)
- GPATCH3 (G-patch domain containing 3)
- CAPN10 (calpain 10)
- CSNK1G2 (casein kinase 1 gamma 2)
- ANK1 (ankyrin 1)
- ACO1 (aconitase 1)
- TBXA2R (thromboxane A2 receptor)
- EPCAM (epithelial cell adhesion molecule)
- ANXA2P1 (annexin A2 pseudogene 1)
- HROB (homologous recombination factor with OB-fold)
- STAT5B (signal transducer and activator of transcription 5B)
- SEC61A2 (SEC61 translocon subunit alpha 2)
- ARHGDIB (Rho GDP dissociation inhibitor beta)
- DENR (density regulated re-initiation and release factor)
- PPWD1 (peptidylprolyl isomerase domain and WD repeat containing 1)
- SKP1 (S-phase kinase associated protein 1)
- LDLR (low density lipoprotein receptor)
- CES3 (carboxylesterase 3)
- WASF3 (WASP family member 3)
- ATP5MJ (ATP synthase membrane subunit j)
- DDR1 (discoidin domain receptor tyrosine kinase 1)
